# 3-Acetamidophenol-700 mg/kg in Corn Oil-Rat-Liver-5d

Organism: Rattus norvegicus
Source: Enrichr library DrugMatrix
Set type: genes differentially expressed in rat or human cells and tissues after a compound
Resource: https://ntp.niehs.nih.gov/drugmatrix/

Up-regulated or higher (286):
Abat, Abcb11, Abcb6, Abcc6, Acaa2, Acad8, Acly, Acox2, Acsl1, Adh1c, Adi1, Adtrp, Agt, Aifm1, Ak2, Akr1a1, Akr1d1, Akr7a3, Alad, Alas1, Aldh3a2, Ang, Ap2m1, Apoa5, Apoo,
Arl8b, As3mt, Asgr1, Tat, Atosa, Atp5f1a, Atp5mc1, Atp5mf, Avpr1a, Azgp1, Baat, Bkgd, C1qbp, C1s, C3, C4bpa, C5h1orf210, C5l1, Ca3, Canx, Cavin3, Ccdc47, Cd14, Cdh17, Cdip1,
Cept1, Ces1c, Ces1e, Cfi, Chchd3, Cisd3, Cldn3, Cnn3, Cp, Cpb2, Cpq, Cpt2, Creld2, Crot, Csad, Csrp1, Cth, Ctsc, Cyb5a, Cycs, Cyp2a2, Cyp2c22, Cyp2e1, Cyp2f4, Cyp2j3,
Cyp3a18, Cyp3a23-3a1, Cyp4f6, Cyp51, Cyp7a1, Ddc, Depp1, Dio1, Dnajc3, Uox, Dpagt1, Eif2s1, Enc1, Enpp3, Ephx1, Etfb, F10, Fabp1, Fabp7, Fah, Fahd2a, Fbp1, Fbxw5, Fgb, Fh,
Fmo1, Fmo3, Ftcd, Fth1, Gamt, Gars1, Gck, Gckr, Gclc, Gclm, Gjb1, Gls2, Glyatl2, Gnai3, Gsta2, Gstm1, Gsta3, Haao, Hadhb, Havcr1, Hebp1, Herpud1, Hmgcr, Hmgcs1, Hsd17b10, Hsd17b6,
HSD3B, Hsd3b7, Hspa5, Icam1, Ifrd1, Il1rap, Il6r, Insig2, Irak1, Itih3, Klkb1, Kynu, Lamp2, Lcat, Ldhal1, Lipc, Lrp11, Lrpprc, Lypla1, Map2k5, Mat1a, Mbl1, Me1, Mfsd2a, Mgat4b,
Mgst1, Mif, Mocs1, Mpst, Mrps30, Msmo1, Mst1, Mtarc2, Ndfip1, Ndufa10l1, Ndufb7, Ninj1, Nipsnap1, Nnt, Npm1, Nr0b2, Nr1h3, Nr1i2, Nrep, Nsdhl, Nudt4, Nupr1, Os9, Otc, P4hb,
Pah, Park7, Pcca, Pck1, Pcyt2, Pdia3, Pdia4, Pemt, Pfkfb1, Pgm1, Pgrmc1, Plg, Polg2, Pon1, Ppcs, Ppm1b, Ppp1r3c, Ppp2ca, Prdx1, Prelid1, Prodh1, Psma4, Psmc2, Psmc4, Psme1,
Psme2, Psme4, Pttg1ip, Pxmp4, Ran, Rdh7, Retsat, Rfc1, RGD1309362, Rida, Rnf139, Rnf8, Rpl10, Rpl12, Rpl29, Rpl32, Rpl39, Rps15, Rps19, Rps6, Rpsa, Sdcbp, Sdf2l1, Sec22b, Selenbp1,
Serp1, Serpina3c, Serpina3m, Serpina3n, Serpind1, Shfl, Slc10a1, Slc22a1, Slc22a7, Slc25a20, Slc27a2, Slc2a2, Slc37a4, Slc38a2, Smpdl3a, Sod1, Sod2, Spcs3, Spp2, Srsf11, Srsf5, Ssr3, Stbd1, Stradb, Sult1a1,
SULT1C1, Sult1e1, Tacr1, Taldo1, Tarbp2, Tars1, Tcp1, Tfrc, Tgoln2, Timm13, Timm23, Tmbim6, Tmed10, Tmed2, Tmed9, Tmem150a, Tmem205, Tmem223, Tram1, Tsc22d3, Tsku, Tst, Ubqln1, Ugdh, UGT1A6,
Ugt2b15, Upb1, Uqcrc2, Uqcrh, Vps25, Vtn, Wbp1l, Ybx1, Zfp189, Zfp354a

Down-regulated or lower (314):
Decr1, Ei24, Grhpr, Psmb10, Nlgn2, Hbs1l, C1qc, Cdo1, Rbp1, Plaat3, Napa, Grpel1, G6pc1, Ddx6, Txnip, Ndufb5, Arg1, Cpa1, Vps51, Xpo7, Hmga2, Rpl23, C9, Rnls, Mal2,
Msl2, Rpp14, Churc1, Glul, Zeb1, Sds, Sparc, Ube2b, Cd63, Chst10, Mterf4, Alb, Dgat2, Lyz2, G0s2, Lrp1, Ctsl, Sf3b2, Numb, Cd74, Ranbp9, Inhbe, Hspe1, Ammecr1l, Slc25a30,
Dlc1, Anapc11, Rpl6, Mrpl15, Atp5f1d, Perp, Nme2, Asic3, Cdc50a, Ints13, Fmo5, Txn1, Arf4, Rps11, Ndufa3, Cxcl1, Gabarap, Psma6, Furin, Msrb1, Stmn1, Ndufaf8, Slc38a3, Rnase4, Ethe1,
Iah1, Plac8, Ttc1, Unc5a, Nedd8, Wbp2, Mgat3, Sar1b, Bri3, Serpina10, Tmed7, Smad5, RT1-Da, Naxd, Cdkn2c, Apoc1, Swi5, Stt3b, Usp18, Yipf1, Cmbl, Rps17, Slc19a2, S100a16, Acadl,
Kmo, Mrpl18, Tmcc2, Isca2, F5, Urod, Sert1, Abi1, Tubb5, Fetub, Hrg, Apoa2, Igfbp2, Kel, Lsm14a, Cdc42, Lage3, Cnppd1, Osgin1, Rbis, Stat2, Snx5, C4bpb, Rab11a, Nfe2l2,
Flna, Snx3, Marchf6, Gne, Snrpel1, Serping1, Txndc12, Ppa1, Fcna, Emc3, Lman1, Clpx, Hsd17b2, Pecr, LOC100125365, Smpd1, Cd302, Selenop, S100a9, Tspan12, Fbxo9, Btg2, Tln1, Fads2, Shmt2,
Ppif, Ndufb8, Cox5a, Ehhadh, Cul3, Gmfg, Popdc2, Rarres2, Stac3, Pts, Serf2, Gk, Aadac, Pnrc1, Prph, Akr1c14, Atf3, Nit1, Selenow, Adora3, Katnbl1, Stmp1, Dhtkd1, Cideb, Gdf15,
S100a4, Uba2, Pigr, Rhot1, Son, Sc5d, Tmem256, Dnpep, Mrps24, Cib1, Lmbrd1, Wfdc2, Gnmt, Apoa1, Sypl1, Amfr, Tagln2, Mpc1, Prlr, Stat3, Ahcy, Tmt1a, Rrp7a, Clp1, Tln2,
Ube2z, Papss2, Foxa2, Tnfrsf9, Gstt3, Rps10, Slc34a2, Unc50, Kcna2, Dcxr, Cstb, Hmgb2, Itih4, Snw1, Atp5mc2, Calm2, Acaa1b, Vamp4, Prodh2, Cpt1a, Zfp36l1, Bnip3l, Mrps7, Sult2a1, Btf3,
Prg2, Rcbtb2, Comt, Mrpl9, C18h18orf32, Tubb4b, Cisd1, Gbe1, Anxa1, Rps20, Mrps5, Timm10, Ubl3, Serpini2, Plpp3, Notch2, Zfand6, Cnot8, Eef1b2, Eif3g, Ltap1, Hacl1, Atp5mc3, Eif5, Rps3a,
Alas2, Cyp2c6, Pklr, Mrps35, Pfdn5, Fcgrt, Mtch2, Lamtor1, Phb2, CES5, Apoe, Guk1, Rmnd5a, Acads, Glod5, Cope, Cbr4, Bsg, A2m, Cxxc5, Atp5pb, Ddx27, LOC685548, Trap1, Sdhb,
Banf1, Rps8, Laptm4b, Apcs, Ghdc, Ndufs7, Sdhd, Ndufb11, Tmem14c, Pgap6, Tbca, Cyp1a2, C2, Trappc13, Tyrobp, Tmem176a, Ibsp, Prdx2, Atp6v0b, Kgd4, Cops9, Pabir1, LOC679725, Dpys, Mrps16,
Selenof, Abhd2, Bcas2, Cyp2c11, Rab5if, RGD1561181, Pacc1, Ldha, Gusb, Cd1d1, Ccl6, Mat2b, Eif2s2, Babam2
